# Furegrelate

Organism: Homo sapiens
Source: Enrichr library LINCS L1000 Chem Pert Consensus Sigs
Set type: genes differentially expressed after treatment with a drug or compound
Resource: https://maayanlab.cloud/sigcom-lincs/#/Download

Up-regulated or higher (244):
NUCB1, HOMER3, NME4, MYBL1, KL, FGL2, WDR45, GPX1, SMAD3, TPI1, MICALL1, FABP7, EEF1D, ATF5, MRPL28, CNPY3, IFI35, MRPL46, AKAP8L, ZIC1, SMG7, NRN1, COL9A3, FOXF2, CRABP1,
TRHDE, ZNF593, NOC3L, EXOSC4, CCNF, MS4A12, TECR, PACSIN2, ZBED1, CDC25A, DNAJA3, RNH1, IER2, PSMC3IP, JADE3, PACSIN3, DNAJB12, TNIP1, FST, PLBD1, ABHD17A, SLC5A6, PRDX2, VAMP5, VOPP1,
BCAP31, KLRF1, DNAJB2, FKBP8, ZNF232, CCL5, SPOCK1, CDC42EP1, MIF, PHB2, SCO2, ISG15, MSMB, ERBB2, MSLN, SATB2, TGFBI, UBQLN2, ID3, THOC5, SEMA6A, DPM2, CYB5R2, SDC1, HSPB1,
TRIM29, LOXL2, BRINP3, PAX6, PLEKHJ1, PLEKHA5, JADE2, NETO2, TRAPPC3, PRKCSH, RHOC, FKBP11, MZT2A, REG1A, DDX11, CX3CR1, G6PC3, GLA, CKAP4, MCAT, MAP4K4, PHKA1, TSPO, PMM2, MRPS11,
DACH1, PON2, PTPA, ADIRF, CYP24A1, ANPEP, BSG, TAGLN, MT1G, ADGRE2, CHST15, SDF2L1, THAP7, CHEK2, SLC25A13, FGFR3, IGFBP6, MAZ, TPD52L2, PDGFA, SCGB2A2, MAGEA1, CHMP6, ATIC, GDPD5,
RRP7A, PITPNC1, ACD, ADM, DLX2, NOL3, SLC26A3, LTF, SLC14A1, FPGS, GCAT, CAPRIN2, MAGEB2, SLC6A14, DKK1, MTG1, PLK2, KCNQ2, GTSE1, FGFR4, SLC19A1, BOP1, FOXM1, SDF4, SFN,
S100A12, MCM5, RHOB, KEAP1, NOP2, CA4, UGT2A3, CDKN2A, CSRP2, IL1RN, TYMP, TPM2, TUBB4B, SORBS3, LAGE3, CAPN6, PRF1, TRIOBP, NEFH, IPO13, SCAND1, POLR2I, TNFRSF12A, TMED3, LPCAT1,
HYI, RCBTB2, CARD10, DGCR8, NUDT1, GRWD1, SCAMP4, FZD1, ICAM2, AXL, PPDPF, CERK, MYRIP, KCNK12, EIF3G, SPC25, TACO1, TLE2, NDUFA9, ZNF423, FSCN1, GPRC5A, TAPBPL, TSPAN4, IL1B,
AQP3, CDKN2C, PIH1D1, MT1HL1, WDR13, FZD2, AURKB, FOSL1, MED16, PSPH, PDLIM1, NR2F6, FZD10, CD1E, NLE1, SLC25A6, GNLY, CNP, TMEM158, RCN1, KYNU, CAMP, TEAD4, PLXNB2, ROGDI,
PIMREG, SEMA4C, NXN, MT1H, REG3A, COL9A2, ZNF91, KLHL23, BMP2, EMP3, SLC47A1, TIGAR, SRRD, PDLIM7, PEX10, SPECC1L, EFHD2, CRIP1, RGS12

Down-regulated or lower (249):
ABI1, ACTB, ACTR2, ADAM28, AHCYL1, AHR, AK4, ALDH1A1, ALDH6A1, ALDOC, ALOX5AP, ANKRD12, APOE, ARL6IP5, ASRGL1, ATP6AP2, ATP6V1B2, ATP6V1C1, ATP6V1H, AZIN1, B3GNT2, BAMBI, BCHE, BDH1, BEX4,
BIRC3, C2CD2L, C3, C7, CANX, CAPN7, CAPZA2, CCL19, CCL20, CCL21, CCNA1, CCNG1, CD164, CD200, CD53, CD55, CD69, CD74, CDH1, CEACAM1, CFB, CFI, CLDN10, CLDND1, CLEC2B,
CLIC4, CLNS1A, CNN3, COL6A1, COPB1, CP, CPD, CPM, CPT1A, CRYZ, CSTB, CXCL13, CXCL8, CYP1A2, CYTIP, DAZAP2, DDIT4, DEFB1, DEPTOR, DHCR24, DLG1, DTX4, DUSP10, DUSP4, EGR3,
ELF1, ELOVL5, EMP1, ENC1, EPCAM, ERBB3, ESRP1, ETFA, ETS2, EVI2A, EXOC5, F13A1, F5, FCGR2B, FCHO1, FGA, FGB, FGF9, FGG, FOXO1, FOXO4, FZD6, GAB2, GBP2, GCH1,
GCNT1, GDE1, GDF15, GLRX, GMNN, GNAI3, GPNMB, GTF2A2, GUCY1B1, HADHB, HIPK1, HLA-DRB1, HOXB2, HOXB6, HPGD, HSBP1, HSP90AA1, HSPA4, IFNGR1, IGFBP5, IL1R1, IL1RAP, IRF8, IRS2, ITM2A,
JAG1, KAT6A, KLHL24, KLK10, LAPTM4B, LAPTM5, LGALS8, LMO4, LRIG1, LUM, LYVE1, MAN1A1, MAOA, MED1, MGLL, MGP, MMD, MMP7, MPC2, MS4A1, MUC16, MXRA5, MYCBP, MYCBP2, NBPF10,
NCOA3, NDUFV2, NFIL3, NMD3, NNMT, NNT, NT5E, NTS, NUPR1, OSBPL9, PAX8, PCLAF, PDGFRA, PEG10, PIK3CA, PJA2, PLA1A, PLAC8, PLAT, POLR2K, POSTN, PPA1, PRKAR2B, PRNP, PRRC1,
PTPN1, PTPRC, RAB1A, RAB2A, RAB6A, RAD9A, RAP1A, RBBP4, RGCC, RGS1, RHOBTB3, RIDA, RNASE1, RPS6KA5, RSL24D1, RSRC1, SAMSN1, SCAMP1, SCD5, SCNN1A, SCP2, SDC2, SDHD, SEC14L1, SEC62,
SELENOP, SELENOT, SELL, SERPINB9, SLC11A2, SLC1A1, SLC39A6, SLCO2B1, SOX4, SPIN1, SPON1, SPP1, SPTBN1, SQLE, SRPX, SRSF1, SST, STAP1, STOM, TACSTD2, TCAF1, TDO2, TFF3, TFRC, THAP12,
THBS2, TM2D1, TMEM123, TMEM126B, TNC, TP53BP2, TPD52L1, TRAM1, TRIM22, TSPYL5, TWSG1, TXNIP, TYMS, UBA6, UBE2H, UFL1, VAMP7, WASHC5, WT1, YBX3, YES1, YIPF5, YWHAB, ZDHHC11
